Organism: Rattus norvegicus
Source: Enrichr library DrugMatrix
Set type: genes differentially expressed in rat or human cells and tissues after a compound
Resource: https://ntp.niehs.nih.gov/drugmatrix/

Up-regulated or higher (301):
Fbxl5, Ctss, Rac1, Spp1, Fcgr1a, Septin1, Arhgdib, Map2k1, Nkg7, Cpt1a, LOC100910973, Papss1, Lyz2, Unc119, Sdf4, Rab5if, Srsf11, Acta2, Med1, Ostf1, Vsir, Faap24, Clec4a3, RGD1563521, Rpl29,
Plac8, Lrba, Rhoa, Eef1b2, Nomo1, Prkd2, Serpini2, Ptpn18, Prkd3, Rnasel, Stk10, Tor1aip1, Igfbp2, Oas1k, Msl1, Lamtor1, Sypl1, Serp1, Dhrs1, Srrm2, Ctsf, Ccdc47, Vps51, RT1-Da, Prelid1,
Rere, Ddx27, Pklr, Akr1a1, Rnaset2, Diaph1, Acaa2, Srgn, Hspa8, Mrps5, Abhd8, Rassf5, Ccl6, Nlgn2, Fnbp4, Rpl10, Hopx, Kcna2, Hmga2, Cxcl12, Rps10, RT1-DMb, Babam2, Gpx3, Tnf,
Npy, Atp5f1a, C17h6orf62-ps1, Cmtm7, Glod5, Cr1l, Irf7, Psmb9, Gda, Sptbn1, Hrg, Shmt2, Ptprc, Eef1g, Cd74, Cstb, Rpl39, F5, LOC498277, Stat2, Rbm3, Dynll1, Hp, Tacr1, Slc40a1,
Rheb, Fabp4, Septin9, Tram1, Id3, Lcn2, Dgat2, Inhbe, Rai14, Rpl10a, Lrg1, RGD1561181, Tpm4, Arrb2, Tln2, C1qa, Canx, Arhgef3, C1qb, Lilrb4, Calm2, Grn, Rnf114, Polr1h, Lsp1,
Pgk1, Adgre5, Hck, Zfp36, Psma6, Hspa13, Cd53, Aif1, Anxa1, Pnpla2, Ibsp, Hadh, Dennd4b, Rpl6, Katnbl1, Ctla2a, Pabir1, Wdr1, Hspa5, Arap1, Lcp1, Psme1, Fgl2, Fkbp11, Morc3,
Ppp1r18, Taldo1, Unc93b1, Rps20, G0s2, Ethe1, Sub1, Cd48, Map4k2, Slc6a18, Card19, Snw1, Smad5, Pld2, Adora3, Ghdc, Atp6v1f, Sod2, Notch2, Rps11, Gldc, Lamp2, Gsta2, Mgat3, Ssr2,
Atp5po, Wipf1, Oasl, Dnaja2, Polr2g, Bloc1s2, Pycard, Ap1s2, Emc6, Ilk, Lgals3, Myadm, Bst1, Smap2, Copa, Nptxr, Smim14, Cox7a2l, Pgap6, Asic3, Baat, Ceacam1, Mgp, Itgb2, Anpep,
Cnn2, Aldh3a2, Fcnb, Cpne3, Mrpl17, Nop53, Ptpn6, Cd37, Use1, Tspan3, Txnip, Zfp36l1, Cdc42, Sparc, Ldhal1, LOC120101643, Scn4a, Glmp, Tyrobp, Rasa3, Nme2, Rpl32, Ppp3ca, Vcam1, Cd47,
Degs1, Fam111a, Uqcrc2, Ly86, Chst12, Orm1, Capg, Popdc2, Vim, Sh3bgrl3, Cebpd, Shisa5, Dock8, Alox5ap, Psme2, Pglyrp1, Prr13, Fmnl1, Sert1, Lypla2, Rps5, Hmox1, Rtl8a, Cd14, Mmp2,
Mmp9, Cnot7, Capn15, S100a4, Acp5, Ppp4r3a, Arf4, Fcmr, Selenop, Pgam1, Stat3, Smco4, C1qc, Farsb, Rps6, Ddx6, Ifit3, Il16, Gpsm3, Alpk3, Bri3, Pkd2, Samd9, Cox5a, Rpl35a,
Pecr, Btf3, Cd63, Msrb1, Usp2, Lrpap1, Rrp7a, Snrpel1, Slpi, Cma1, Lamp1, Pkn1, Ybx1, Dapk1, Xdh, Myh9, Plbd1, Tbca, Rab4b, Cotl1, Tmem176a, Rhog, Dusp2, Tgfbr1, Limd2,
Cnpy3

Down-regulated or lower (299):
Slc16a1, Uqcrh, Chd4, Kif15, Cdc25b, Mdc1, Gclc, Cfl1, Itpa, Tollip, Nedd4l, Ran, Cad, H1f0, Tcp1, Psmd13, Snx3, Ucp2, Stradb, Psmc2, Tardbp, Kmt5a, Nup210, Incenp, Asns,
Clk3, Dhrs11, Memo1, Topbp1, Ddx39a, Ubl4a, Mcm4, Hipk1, Dot1l, Mpp1, Mybl2, Ca2, Prc1, Atp5mc1, Fbxo7, Phospho1, Usp7, Abcb6, Mif, Prkar2a, Xpo7, Gypc, Npm1, HIST1H4B, Hdac1,
Rsad2, Ypel4, Tmem14c, Minpp1, Kif18b, Gclm, Gpcpd1, Mob2, Nmnat3, H2ax, Slc4a1, Lsm14a, Mkrn1, Tmcc2, Son, Nfe2, Luc7l2, Top1, Ckap5, Mki67, Mier1, Stmp1, Akap17a, Eif5, Prps1,
Ankrd13c, Xpo1, Ankmy2, Pycr2, LOC685548, Tmem50a, Fn3k, Mgst1, Cdk1, Calm3, Tmed9, Rpia, Abtb1, Csrp1, Numa1, Tcp11l2, Hk1, Cdh1, Lsm5, Rab8b, Ndufv2, Tmem256, Rgs12, Rbbp7, Furin,
Kifc1, Atg101, Haus4, Atad2, Rec114, Kcnn4, Psmd5, Abcb10, Klc1, Orc6, Atp5mf, Alad, Tle5, Slc7a5, Jchain, Phb2, Cdca8, Cltc, Ndel1, Serf2, Ndufa3, Otud4, Sdcbp, Psme4, Emb,
Sertad2, Wapl, Pck2, Mta2, Cyb5a, Rnps1, Optn, Rbm10, Ndufb8, LOC366772, Pts, Slc3a2, Sae1, Akt2, Cep85, Supt16h, Mcm5, Anp32e, Eif2s1, Uba2, Tpt1, Rnf139, Eef1e1, Hnrnpm, Nsun2,
Carhsp1, Rrm1, Mmp14, Fam120a, Racgap1, Isca1, Tfrc, Slc30a9, Ncaph2, Bola3, Nxt1, Bpgm, Atosb, Tubb4b, Arl4a, Bap1, Rexo2, Rfc3, Wdr45, Pacc1, Adss2, Med24, Mrpl28, Rnf187, Bzw1,
Lyl1, Tmpo, Hprt1, Pip5k1b, Rps8, Ubqln4, Ccna2, Rnf10, Tcf19, Alox15, Ccne1, Kel, Ncapd2, Dut, Glul, Mthfd2, Dnajc9, Raly, Plcl2, Dnase1l3, Taf4, Zfand6, Creg1, LOC120102456, Trak2,
Cirsr, Rpsa, Serbp1, Urod, Dlgap5, Arf5, Smox, Rack1, Rps3a, Psmc4, Wbp2, Ube2f, Cdkn2c, Usp32, Auh, Sirt7, Ifrd2, Scoc, Rbm8a, Igfbp5, Hmgb1, Chek1, Ap2m1, Guk1, Cmpk2,
Mylk2, Cd36, Hbs1l, Rfc1, Cdr2, Gins1, Mpst, Prph, Ppm1a, Cpeb4, Tmod1, Espl1, Bnip3l, Cib1, Sf3b2, Bcas2, Hmgb2, Sec22b, Tuba1b, Prdx2, Ube2b, Cic, Als2cl, Usp33, RGD1564906,
Ptpa, Atp5mc3, Fam174a, Ube2j2, Smarcc1, LOC682398, Psmd2, S100a9, Med25, Ndufa5, Kat2b, Stmn1, Ctbp1, Arhgap21, Lig1, Cdc45, Cdipt, Atg12, Rb1, Actl6a, Cdca4, Gata1, Ppp1r9b, Kgd4, Ybx3,
Fam117a, Baz1b, Fancd2, Alas2, Rbpms2, Cdip1, Acyp1, Urah, Cdv3l1, Sod1, Pcna, Gripap1, Fech, Hemgn, Dazap1, Hmbs, Tln1, Vdac3, Asb6, Rpl12, Fbxw5, Spcs3, Dnmt1, Cops4

Set: Diethylstilbestrol-280 mg/kg in Corn Oil-Rat-Bone marrow-5d
